CPC012 VCAP 24H-BRD-K74761218-10.0
Homo sapiens, Enrichr library LINCS L1000 Chem Pert

Set type: genes differentially expressed after treatment with a drug or compound
Resource: https://clue.io/

Up-regulated or higher (101):
DYRK1B ASCC3 PPP1R14D TP53BP1 DECR2 PPP1R9A PLS1 CA6 ANXA2P1 OXA1L CRYZ TMCO1 LIMCH1 NALF2 CFH TAOK2 ADAR CLASP2 AIF1 CCDC25 ATP2B1 ANKRD49 CIAO1 ARHGEF18 FAM184A
FRS2 ARHGAP33 CFLAR POLD4 ATIC CEACAM5 GYG2 GNAS WBP1L BNC2 LOC644450 CXCL9 CAPRIN1 CHRNA4 ALDOA PKP3 ADCYAP1 GPER1 NPAS1 DPM2 FAT1 CLEC1B ADCY9 GAR1 CNNM3
BABAM2 CASP1 CDKN2A ALDH9A1 XK CDO1 DGAT1 CASKIN2 ANKRA2 CCDC144A PIGB CT62 ZNF451 ANGPT2 EN2 STK10 DACT1 CREBBP DPT GHR SYNGR3 EPCAM PNOC KRT31 ANXA2P2
CREB1 ELP4 APIP CHN2 FOSL1 ACKR4 MAP7D3 CARD10 FFAR2 BHMT2 ATAD2 CCNA2 RAB27A CRHR2 ACTB CLIC4 CHST3 RPAP1 TNFRSF11B GNAQ ARHGEF2 APOE CA5BP1 MAP4K5 ACYP2
SPACA9

Down-regulated or lower (64):
ABHD6, ADAMTS8, ADCY1, ALOX12, AMACR, AMH, AQP1, ARHGAP28, ARL1, ATP6V1D, ATP8B4, BATF, BZW1, CADM4, CBFA2T2, CD177, CHD9, CIZ1, CLTA, CNOT4, CPOX, CTTN, CUL9, CYP2C9, DKC1,
DNAJC9, DSG2, EED, EML3, ERC1, FHL1, FKBP4, GABBR2, GART, GDI2, GLOD4, GRAMD4, GUCY1A2, GZMA, H2AC6, HAO2, HFE, HGF, HTR2C, IFFO1, IQSEC3, MAGI1, NR2E3, PDE4DIP, PHC1,
PSMG1, PTPRK, PVR, RBM6, RFX5, RRN3, SHB, SMNDC1, TENT4A, TOX4, TRIB1, UBE3B, UBE3C, YJU2
